Organism: Homo sapiens
Source: Enrichr library RNAseq Automatic GEO Signatures Human
Set type: genes differentially expressed between conditions of a GEO RNA-seq study

Up-regulated or higher (250):
ABCA13, ABLIM1, AC234582.1, ACY1, ADAMTSL5, ADAP1, ADIPOR1, AGR2, AKR1B10, AMN, ANXA8, APLP2, AQP5, ARHGEF35, ATP2C2, B3GNT3, B3GNT5, BAG1, BAIAP2L1, BAIAP2L2, BCAS1, BCL2L1, BCL2L14, BCL2L15, BEND3,
BMP7, BUD31, C19orf33, CACNB1, CAPN12, CAPN5, CAPN8, CAPN9, CDCA8, CDCP1, CDK18, CKAP2L, CLTB, COL17A1, CORO2A, CTD-2542C24.2, CTSE, CYB5B, CYP2C18, CYP2C9, CYP2S1, CYP4B1, CYP4F3, DCBLD1, DHCR7,
DKK1, DKK2, DNAH3, DOCK5, DRP2, DUOXA1, DUXAP9, E2F1, EFNA1, EHF, EPS8L1, EPS8L3, ERG28, ERN2, EZR, FA2H, FAM3D, FERMT1, FOXC1, FOXQ1, FTSJ1, FUT2, FUT3, FUT6, FXYD3,
GABRD, GALE, GCNT3, GJB3, GJB4, GJB5, GJC2, GMDS, GPR157, GPR35, GPR78, GPRC5A, GSDMB, H1-4, HEBP1, HIGD1A, HMGA1, HRH1, IGFL2, INAVA, ING2, ITGA2, ITGA3, ITGA6, ITGB4,
ITPKA, ITPR3, IYD, JPT2, JRK, KCP, KLF5, KLK10, KLK11, KRT15, KRT19, KRT8P46, LAMB3, LGALS4, LINC03040, LMO7, LPCAT4, LRRC1, MAL2, MGAT3, MGLL, MISP, MLPH, MMP28, MREG,
MRGBP, MROH6, MSLN, MST1R, MTMR11, MUC1, MUC3A, MUC4, MUC5AC, MUC5B, MUCL3, MYEOV, MYH14, MYOM3, NHERF2, NHERF4, NPC1L1, NPY4R, NQO1, NRG3, NTSR1, PARD6B, PCDH1, PCDHGB2, PDZK1IP1,
PERP, PHGR1, PHLDA2, PLAAT3, PLCD3, PLEK2, PLS1, PNPLA3, PQBP1, PRELID1, PRKCI, PROM2, PRR15, PRSS22, PSCA, PSORS1C1, PTK6, PTPRR, RAB25, RALA, RAPGEFL1, RBM18, RBM7, RDH13, RHBDL2,
RNF223, RP11-356M20.1, RP11-400G3.5, RPL36A-HNRNPH2, RRP1, RTN3, RYBP, S100A14, S100A16, SACK1E, SCNN1A, SDC1, SDR16C5, SFN, SGIP1, SGPP2, SH3RF2, SIM2, SLC16A5, SLC1A5, SLC26A9, SLC2A1, SLC39A4, SLC44A4, SLC4A11,
SLC6A1, SLC7A4, SLCO4A1, SMIM22, SNORC, SPATA12, SPDEF, SPDYE6, SPTY2D1, SRMS, SULT1C2, SYT8, TFAP2A, TFCP2L1, TFF2, TFF3, TK1, TMEM139, TMEM45B, TMEM63B, TMEM92, TMF1, TMPRSS3, TMPRSS4, TNNC1,
TOX3, TRIM15, TRIM29, TRIM31, TRIM46, TRIM54, TRIP10, TRPM4, TRPV3, TSPAN1, TSPAN8, TTC22, TUBA4A, UGT1A10, USH1C, VDAC1, VILL, VKORC1L1, VSIG2, VSTM2L, WFDC2, WNT2, WNT7B, ZG16B, ZNF137P

Down-regulated or lower (250):
ABCC9, ADAMTS19, ADCY5, ADCYAP1R1, ADRA2C, AF131216.1, AGL, ALDH1A2, AMIGO1, ANGPT4, ANGPTL1, ANKDD1B, ANKS1B, ARHGAP24, ARHGAP29, ARHGEF15, ASPNAT, ASTN1, ATRNL1, ATXN7L2, AVPR1A, B4GALT6, BCAP29, BEX2, BLOC1S6,
C10orf105, C1orf50, C2CD4B, C6, CA4, CACNB2, CALCB, CAND2, CAPN3, CAPN6, CASD1, CASKIN2, CATSPER2P1, CCDC144BP, CCDC17, CCDC188, CCL2, CCM2L, CD302, CFAP299, CHST8, CIROZ, CLU, CLVS1, COL6A6,
COL9A3, CRYAB, CTD-3105H18.18, CYB561A3, DACH1, DCLK1, DGKB, DISP3, DLG2, DNAAF8, DPY19L2, DSCAML1, DUSP1, ECEL1, EGFEM1P, EGR1, EGR3, EMID1, ENPP5, ERBB4, ERO1B, EXOC3L2, EYS, F10, FAM107A,
FAM169A, FAM180B, FAM90A1, FAR2P2, FLRT2, FNDC5, FOSB, FTCD, GALNT16, GCGR, GCK, GCNT4, GDPD5, GLS2, GNG7, GPC3, GPR34, GPRC5B, GRIP2, GUCY1B1, HLA-DQA1, HMGCLL1, HSPB8, HTN1, IGFN1,
IL11RA, ITIH5, JUND, KANK3, KCNA2, KCNAB1, KCNG1, KCNH3, KCNK12, KDR, KLHL13, KLHL33, KLKB1, KRABD3, KRCC1, LDB3, LDLRAD3, LGI4, LRRC56, LRRN2, MAPK10, MEMO1, MMRN1, MORN3, MPPED2,
MSANTD1, MT1G, MTAP, MTERF2, MTMR7, MTSS1, MYRIP, NDRG4, NFASC, NFIB, NOL4, NOS3, NOVA1, NPAS3, NPHS1, NPR1, NR1H4, NR4A1, NRL, NRXN1, NSMCE4A, NTN1, NTRK2, NUAK2, OAZ2,
OLFM1, OLFM2, OSBPL1A, OXER1, PARD6G, PBX3, PCDHA3, PCDHA6, PCYT1B, PDE1C, PDE5A, PDE7B, PHYH, PITPNM2, PLCXD3, PLEKHG4, PLPP1, PRDM11, PROX1, PRUNE2, PTN, RASA4, RASA4B, RASD1, RASGRF1,
RBKS, RBPMS, RFX3, RGS5, RIC3, RIMBP2, RIMBP3, RIPOR3, ROBO2, ROBO4, RP11-1305N21.3, RP11-293A21.2, RP11-381O7.3, RP11-47I22.4, RP5-1063M23.3, SBK1, SBSPON, SCARA5, SCN1B, SEZ6, SHANK3, SHISA9, SLC16A9, SLC18B1, SLC23A2,
SLC25A27, SLC25A30, SLC25A34, SLC38A3, SMOC1, SNRPN, SOBP, SOCS2, SORCS1, SOX17, SPATA25, SPIB, SPTB, SSPOP, SSTR3, STUM, SYNJ2BP-COX16, SYT2, TDRD10, TDRP, TECR, TESK1, TF, TMEM132C, TMEM191C,
TMEM64, TMEM88, TPTE2P5, TPTE2P6, TREX2, TRGV1, TRIM50, TRPM3, TRPM6, TSTD3P, USP13, VIPR2, VWCE, ZDHHC15, ZKSCAN8, ZNF135, ZNF257, ZNF385D, ZNF43, ZNF467, ZNF497, ZNF536, ZNF549, ZNF682, ZNF76

Set: Circnfib Suppresses Lymphatic Metastasis GSE136569 1
Study: GSE136569
